Organism: Homo sapiens
Source: Enrichr library LINCS L1000 CRISPR KO Consensus Sigs
Set type: genes differentially expressed after knockdown, knockout, mutation or overexpression of the named gene
Resource: https://maayanlab.cloud/sigcom-lincs/#/Download

Up-regulated or higher (246):
KLHL24 RPAIN SOX10 ALDH3B2 VNN1 PBX3 KRT19 HPCAL1 CEBPZ TRPV2 CALCA DNMT3B DDX3Y ZNF232 SRSF6 MYH10 GLOD4 MAPK1IP1L LAPTM5 PRR7 CYB561 CEP70 IMPA2 DUS4L RAB5C
ASCL1 DERA KRT16 HNRNPH3 HMGN2 MAGEA3 ODC1 DBF4 LMNB1 PLK1 MZB1 PPFIBP1 SLITRK5 CHPT1 EPCAM EIF1AY SYT17 MAGEA12 ZBED8 PSMC3IP TBC1D31 S100A10 B4GALT6 MIA NKX3-1
MALL CLMN QRSL1 SMAGP GTF2H4 AIDA SLC26A2 MSN EIF3F BLM KRT5 PPID GAL TAF10 ARHGEF18 PRKCB AMACR HAT1 CHST15 SLPI POLR3G CTSO KLK12 RNF141 RCAN1
MGP MAL MMP7 SET SERPINB4 FABP7 NEBL KLF4 HIP1 SMC6 CCK SFRP4 S100A7 PDAP1 DHTKD1 CEP192 SNX17 BSPRY CHST11 VTCN1 LAMP1 E2F2 ENOPH1 RBM12B KLK10
FMO2 TDRD3 FMO1 CAPZB SLC35F2 HMGB2 VPS28 CLDN7 SH3BGRL3 POLE2 RNF130 SMCO4 NR1H2 MUC4 PLAC8 CLIP4 PROM1 PAPSS2 NPR3 LMO4 AEBP1 CLDN8 PFKP LYN PSMF1
USP9Y SFTPB TTF1 XRCC6 MAGEA6 COBL JADE3 RHCG NUDT3 SRSF7 EXOC5 SNRPD3 DSP CDC20 MTPAP MAGEA1 ERG GLUL FABP5 CCN2 PXDN BAMBI KRT14 ARPC1A SLC1A1
ANGPT1 ZC3HAV1 NOL12 PRKD3 SEPHS1 APBB1IP BSCL2 CRABP2 POLG2 NUDT21 HOXC10 S100A8 YWHAQ STEAP1 LEFTY1 GNA13 MAP7 KLK11 PODXL TAF9B SOX4 COG7 ZNF32 GABRP USP6NL
TPTE FKBP5 VPREB1 SNX10 CPT1A ZC3H4 ADAM10 LAMP3 HPS4 ID3 XPO7 SAV1 RNF167 KLF6 DMTF1 CIAO3 CHEK1 TCTA LIG4 IFI16 SCNN1B CFAP20 TMPRSS11E LTA4H P2RX5
WEE1 CAPG FOSL1 KIF18A HERC5 ADD3 CTBP2 LAPTM4A FLI1 CLIC3 RGS10 MEF2C HAS2 SF3A1 TTC17 UBE2S CSRP2 SPINK2 ANOS1 DNTT PALLD YWHAZ APH1A ATP6V1C1 YWHAH
KDM5D ALDH1A3 CDK5RAP2 SFTPC NCBP2 ARPC1B ACYP1 GUCY1A1 RIPK4 FANCE FXYD6 LCN2 FMO3 IGLL1 TIA1 KLF2 POLR2J SPRR3 SKA1 YME1L1 KLK13

Down-regulated or lower (245):
AGTR1, PCLAF, MS4A3, RAB32, TIMM17A, PLCB1, COL6A3, P4HTM, MMD, TGFBR3, AKR1C1, TIMP1, CA2, TXNDC9, ARPP19, SAR1B, LPAR1, PGRMC2, KCTD14, LDB3, S100P, PLTP, HSPB7, ALOX5, CREG1,
DACH1, AMIGO2, ATP2B1, CPB1, TSPAN4, RTN2, HAL, EPS8, GLS, SEC23A, COMMD8, SLC75A1, ADAM9, ASPH, SRGN, ABCA1, CYFIP2, GCA, KRT7, MAP3K8, ARG1, NEO1, PDGFD, CXCL14, TYMS,
TOB1, ACYP2, CAPZA2, C3, GRB7, HBD, TENT5A, GRN, MS4A6A, TMED7, UGDH, DMXL2, C1S, PLAGL1, ALDH7A1, TFPI2, LTBP1, KANK1, PCNA, MANSC1, GBE1, TIMP3, DUSP3, IFNGR1, VEGFA,
ATG4B, SORBS1, QKI, ASS1, ITM2A, STX4, RERE, DSE, ARID4B, SLC25A46, PTP4A3, MAEA, DKK3, MAF, PFDN4, TIMM9, IL18, PEG3, CKMT2, CALR, F13A1, CILP, REC8, DCPH1, TSPAN7,
SULT1C2, IFI6, IL33, RBM47, GPX2, SEC24A, ID2, LAMA5, STAB1, SDC2, NCKAP1, AKR1C3, SERPINF1, COXFA4, MFAP5, SLC30A1, PKM, MNDA, BTG2, UBR4, REG1A, ARAP3, VPS13C, HPGD, CNIH1,
RNPS1, SEMA3F, SNX7, CST3, NEDD9, CFB, AGT, CLU, A2M, DLK1, SELENOP, SLC12A2, DPP8, ITPRID2, SCG5, IFI44L, CADM1, COL4A5, CFH, FOLR2, QPRT, FMOD, RBPMS, GRAMD2B, GJA1,
SIK1, EMID1, BCAM, PPM1B, SMARCD3, PTGS1, SMC1A, SAMSN1, IFITM1, FBN2, ABCC3, GAREM1, TNFAIP2, SLN, MMP9, HEPH, LAMB2, ZFAND6, THBS4, DNAJB9, CP, PTK2, AGR2, COL15A1, TRAPPC3,
TBX3, PLOD2, ABCD3, PLIN2, TUBA4A, PCP4, DSC1, AGRN, AKR1C2, MAN2A1, MSRB1, RNASE1, TGFB1I1, CHGB, FGFR3, CYBB, MPO, BEX3, CHI3L1, MYBPC1, RCAN2, UBE3C, CHPF2, ECI1, AQP3,
TESC, PBX1, F5, GRIA2, PHACTR2, DHDDS, DLD, BASP1, CXCL10, AGL, DES, CCND2, DMD, KRT23, CD320, MLLT11, CA12, LGALS3BP, TGFBI, SEMA3C, CXCL11, SOX9, UCP2, LYZ, TNFAIP8,
FILIP1L, FRY, GSTT1, GATM, PDIA4, SYBU, PUDP, RTN1, CDC42EP4, SEZ6L2, MT1M, MELK, DST, DUSP5, CLPX, HSD17B2, APOH, CD74, ANXA4, MECOM

Set: NPPB
